BRD-K64800655_PHA-793887_MDAMB231_3_h_1.11_um
Homo sapiens, Harmonizome dataset LINCS L1000 CMAP Signatures of Differentially Expressed Genes for Small Molecules

Set type: small molecule perturbation
Association: gene-small molecule associations by differential expression of gene following small molecule perturbation
Measurement: gene expression by L1000 assay

Increased expression (33):
1060P11.3, AGT, CA12, CALM1, CCND1, CEACAM1, CHMP4A, COL15A1, FAR2, GLG1, HSPG2, IGHM, ITM2A, LAPTM4B, LRRFIP1, MAN1A1, MTSS1, PDE4DIP, PDZK1, PEG3, PFKM, PROM1, PTPRO, QDPR, RASGRP1,
S100A7, SCG2, SDC2, SELENOW, SLC27A2, SLC37A4, TMEM47, ZNF91

Decreased expression (35):
- ADRB2 (adrenoceptor beta 2)
- AMIGO2 (adhesion molecule with Ig like domain 2)
- BAD (BCL2 associated agonist of cell death)
- BMP4 (bone morphogenetic protein 4)
- CCNE2 (cyclin E2)
- CDC25A (cell division cycle 25A)
- CHIC2 (cysteine rich hydrophobic domain 2)
- CITED2 (Cbp/p300 interacting transactivator with ED-rich tail 2)
- DDIT4 (DNA damage inducible transcript 4)
- DKK1 (dickkopf Wnt signaling pathway inhibitor 1)
- DUSP6 (dual specificity phosphatase 6)
- EFNB2 (ephrin B2)
- EHD1 (EH domain containing 1)
- GSTP1 (glutathione S-transferase pi 1)
- HMGCS1 (3-hydroxy-3-methylglutaryl-CoA synthase 1)
- IRS2 (insulin receptor substrate 2)
- JUN (Jun proto-oncogene, AP-1 transcription factor subunit)
- KCTD12 (potassium channel tetramerization domain containing 12)
- MME (membrane metalloendopeptidase)
- MYC (MYC proto-oncogene, bHLH transcription factor)
- NFIL3 (nuclear factor, interleukin 3 regulated)
- NOTCH2NLA (notch 2 N-terminal like A)
- NRG1 (neuregulin 1)
- NUP62 (nucleoporin 62)
- NUP85 (nucleoporin 85)
- PLAAT3 (phospholipase A and acyltransferase 3)
- PTGS2 (prostaglandin-endoperoxide synthase 2)
- RAD9A (RAD9 checkpoint clamp component A)
- SFTPB (surfactant protein B)
- SGK1 (serum/glucocorticoid regulated kinase 1)
- SLC5A3 (solute carrier family 5 member 3)
- SUV39H1 (SUV39H1 histone lysine methyltransferase)
- TFPI (tissue factor pathway inhibitor)
- TNFAIP8 (TNF alpha induced protein 8)
- ZFP36L1 (ZFP36 like 1 zinc finger CCCH-type)
